Organism: Homo sapiens
Source: CM4AI KOLF21J CRISPRi Gene Perturbation Atlas, Harmonizome

Up-regulated genes (215):
PRDM14, SEC63, ITGB2, PAGE4, IL2RB, PLA2G4E, DDX4, ANKRD24, CES4A, TEAD1, TRIM10, CCNO, CALHM5, CD69, ENTPD8, UBE2K, ABCG8, TLE6, ANKAR, ALOX15B, TPTE, DMAC2L, OR14A2, CASP4, B3GNT8,
GUCA2A, ANGPTL5, PLAAT1, RNF39, LMOD2, LOC124904542, SPDYE9, MSANTD1, UBTF, GALNT5, GMPPA, UCP1, PDE6C, IZUMO3, FYCO1, FAM13C, RBM24, BMP1, SLFN11, OR51I2, MBD3L1, KCNA6, DHX58, SPDYE5, LGALS9,
RMP64, ACAD8, PTPRQ, HOATZ, ERMN, PHIP, HAAO, ARHGEF15, OR6B1, TMPRSS3, SLC39A4, IRF3, DGCR2, CHRND, VSTM1, ELFN2, CDH24, OXCT2, ALDH3B2, ANKRD53, SPEF1, SLC8A2, SLC46A2, PRDM16, CLEC4D,
TEKT5, PGCKA1, CPLX3, TGFBRAP1, CMPK2, FOXP3, RBBP8NL, SLC30A10, CHSY3, FAM181B, FAT4, EIF3D, PTH2, NR1I3, PCDHB6, DOK2, FGF7, MYOT, PTGDS, DLX3, IL36G, LY6K, CPED1, TCF21, FGF20,
NEK9, MTNR1B, RGL4, TNPO3, MEIKIN, TEX48, PTGDR2, HERPUD2, MAP2K6, AVP, PLET1, DSG3, NLRP14, SPDYE12, ELAVL4, ADH1A, JCHAIN, GJB5, PPBP, CELF1, IL12A, FEZ2, BDKRB2, KHDRBS2, PLG,
LBHD1, WFDC8, C8orf89, TPBGL, CCNP, CSDC2, INSM1, MCCD1, C11orf96, FOXI2, ACVRL1, MBLAC1, DPP4, UNC93A, GUCY2D, RTL9, MIP, WBP4, PLVAP, CLINT1, TGM1, INHBC, CAPN9, CPA2, CORO6,
AVPR1B, ASCL5, OPRL1, PAX6, ZNF98, KLRF1, KCNK9, ASAH2, CCN3, DUSP9, CLIC2, RAPSN, GPAT2, HAL, BTNL9, IZUMO4, SPMAP2L, SPEGNB, PCDHA8, BLNK, CYB5A, CNGA4, YPEL3, GOLGA6L4, ECM1,
SLC38A8, QRFP, ZSCAN5B, SMIM22, TEX29, SRARP, MYH8, TYRP1, BHLHA9, BAHCC1, ZNF226, NAP1L2, ZFAND6, DEFB131B, ABCA10, COX6A2, DOK7, DNASE1L2, FZD8, TEX53, HPCAL4, NUTM2E, HLX, FER1L6, TCF7L1,
ABCA13, DNAJC5G, NPIPB8, LCP1, PRSS21, RGS13, GSDME, MFAP5, SH2D7, CCR8, TUFT1, RNASET2, FAM240A, ICAM4, KLHL6

Silenced gene: CCDC24
